CPC004 VCAP 6H-ru 24969-10.0
Homo sapiens, Enrichr library LINCS L1000 Chem Pert

Set type: genes differentially expressed after treatment with a drug or compound
Resource: https://clue.io/

Up-regulated or higher (21):
MBNL1, SLC11A2, ZXDB, GLO1, ASB4, EPS8, BTK, CALU, GUF1, MACF1, C5, NFATC3, AURKA, AKAP13, NUBP2, DPF2, AP2S1, CLDN7, RB1, DAG1, PMP22

Down-regulated or lower (31):
ABCF3, ACSBG1, ACTL7A, ADARB1, ADK, ANKRA2, APBA1, APMAP, BAD, BBIP1, BTD, CALHM2, CDC14B, CTTN, DPY19L2P2, DPYD, ENPP1, HLA-DMA, HLA-DRA, IDUA, KCNK10, L1CAM, LHX1, LINC01565, NPY,
POLD4, TERF2IP, TMEM230, TP53BP1, WNT7A, WSB2
